# DD-55-SD64_10uM

Organism: Homo sapiens
Source: Harmonizome dataset NIBR DRUG-seq U2OS MoA Box Gene Expression Profiles
Set type: drug perturbation
Association: gene-drug perturbation associations by differential expression of gene following drug perturbation
Measurement: gene expression by RNA-seq

Dose=10uM, 4-(8-(3-Nitrophenyl)-1,7-naphthyridin-6-yl)benzoic acid, Phosphodiesterase IV Inhibitors targeting PDE4C (Novartis, 9999276)

Increased expression (6):
RPL18A LGALS1 APRT RPS5 FAU KRT81

Link: https://pubchem.ncbi.nlm.nih.gov/compound/9999276
